Gene set: Naphthalene
Species: Homo sapiens
Database: Enrichr library LINCS L1000 Chem Pert Consensus Sigs
Set type: genes differentially expressed after treatment with a drug or compound
Resource: https://maayanlab.cloud/sigcom-lincs/#/Download

Up-regulated or higher (243):
AAMDC, ABHD2, ACAD8, ADD3, ADGRE1, AFF1, AGTR1, ALDH1A1, ANKRD10, APOD, APOL1, ARHGDIB, ARHGEF3, ARHGEF6, ASCL1, ASRGL1, ATAD2, BAZ2B, C1R, C3, C3AR1, CALCA, CANX, CARMIL1, CASP10,
CASP2, CCN2, CD163, CD1E, CDC42EP3, CDKN2C, CDS1, CEACAM5, CES3, CFH, CFI, CHI3L1, CHSY1, COL14A1, CP, CPD, CPQ, CPVL, CSGALNACT1, CTNND2, CX3CR1, CXCL8, CYBB, CYP39A1, CYP4B1,
DCPH1, DEPTOR, DHCR24, DIRAS3, DNAJB6, DNAJC12, DNMBP, DPYD, DPYSL3, DUOX2, EDEM3, EDN3, EIF4G1, EIF5, EIF5A, ELK4, ELOB, EML4, ENPP1, EPCAM, ESR1, FBP1, FCGBP, FLI1, FMOD,
FNDC3B, FOXJ3, GALNT6, GALNT7, GAP43, GAPDH, GASK1B, GBP2, GIMAP4, GLCE, GLOD4, GLUL, GNA14, GNAS, GUSB, HACD3, HCLS1, HIPK3, HOXA11, HOXC6, HSBP1, HSD17B6, HSPA6, IFI16, IFIT1,
IFIT3, IGF2BP3, IGHMBP2, IKBKE, INSR, IRS2, ITGA6, KCNJ16, KCTD14, KIF14, KIF5C, KPNB1, LMO3, LRIG1, LRP4, LYN, MAB21L2, MAFB, MAN1C1, MAP3K5, MATN2, MDM4, MEFV, MICB, MS4A6A,
MSLN, MSN, MSX1, MT1E, MUC4, MX2, MXRA5, MYB, NCAM1, NEDD9, NFATC3, NFE2L3, NKX2-1, NLGN4X, NOLC1, NR2F2, NR3C2, NSDHL, NTRK2, OGN, OLFM4, OPHN1, OTULINL, OXTR, PAK1,
PBX3, PCCA, PCP4, PCSK1, PDE4B, PELI1, PELI2, PHLPP1, PIK3IP1, PLA2G2A, PLAAT4, PLAC8, PLAT, PLEKHB1, PLSCR4, PODXL, PRKAR2B, PRPF4, PRSS16, PRUNE2, PSMD10, PSMD11, PTCH1, PTPRN2, RARRES1,
RESF1, RET, RNASE6, RPS6KA5, RSF1, RUFY3, SAMHD1, SCAMP1, SCD5, SCGB1A1, SCGB1D2, SCGB2A1, SCGB2A2, SCUBE2, SCYL2, SELENOP, SERPINA3, SERPINA5, SFRP1, SGK1, SLC12A2, SLC15A2, SLC35D1, SLC39A8, SLC44A4,
SLIT2, SMC1A, SNTB2, SNX1, SOBP, SORBS2, SORD, SP110, STAR, STS, STX3, SYNE2, TCN1, TCTN2, TENT5A, TESC, TFDP1, TFF1, TFF3, TGFBR2, THAP11, THRAP3, TM9SF3, TMEM164, TMEM176B,
TMT1A, TNFSF10, TPD52, TRAPPC3, TRIM14, TRIM38, TSPAN8, TXNIP, UBA6, UCP2, WEE1, WFDC2, WLS, WNT4, ZBTB18, ZC3HAV1, ZHX2, ZNF592

Down-regulated or lower (244):
SPATA20 FABP4 PPARG TMEM14A NETO2 GZMB AKR1C3 DACT1 TSKU KRT14 ASPH LGALS3 AMDHD2 AKR1B10 SLC7A5 INHBB CD36 DSP ANGPT1 MINK1 CEBPG SDC1 IFRD1 ETFB S100A9
SDC4 PKM UPP1 ASNS S100A2 TGFBI TNNI2 TGFB1 KDM5D STXBP2 FSCN1 MDK CST7 PHYH JUP DNASE1L3 CTH SUGCT TWF2 NOTCH1 PCOLCE2 PDE4DIP EFHD1 SMAD7 SLC2A1
DNMT3A TM4SF1 PCDH17 ADAMTS1 SMYD2 PHGDH KRT16 TPM4 PECR MYBL1 SLC25A13 VEGFA KYNU YME1L1 DEPP1 CKM TPSB2 CD52 S100P GRB10 POPDC3 AKR1C1 BRD4 KLF9 CITED2
SNAI2 G6PD TNS3 RNF167 RHOD GNG11 MN1 PON2 FKBP11 PFN2 SST P3H4 JUNB PKD2 SLC3A2 COBLL1 LYPD3 THBD PTK2 MMP9 SFN HBD MTA1 SCML1 SLC6A8
GJA1 HACD2 CXCL13 IARS2 CD9 CHAC1 MGAT4B GUCY1A1 FGFR4 COL7A1 MMP11 SEC23A TNFRSF25 MAF ANPEP KRT17 NUPR1 ID1 PDLIM2 CSTA SPHK1 UGDH KLF11 SERPINB2 MMP19
RBP4 RGS20 ITGAE HLTF LDOC1 TNIP1 CDC42BPB PCNA VCAM1 PIR RPS4Y1 SLC7A11 PHLDA1 LMNA AKR1C2 KRT8 FLNA TP53I3 MET ANXA4 ADO CRIP2 APOA1 HTRA1 SPINK2
MCOLN1 GGH SEMA3C P3H2 PCK2 EIF1AY APOB APOH HACD1 NPIPA1 PLS3 BASP1 BPHL SPAG4 TPM2 CTNND1 FST SNCA CA2 SLC16A6 ENG LMO4 PLVAP FLG LMCD1
HOPX SH3BP4 AMIGO2 PEG10 MAPK6 CDKN3 COXFA4L2 PFKL PKD1 APOC3 ACP5 EPHX1 GSDME GULP1 TCF4 TBX2 TFAP2A AHSP SORBS3 ATF4 SERPINI1 G0S2 NOTCH3 TRIB3 BLVRB
DDX3Y CLEC3B ALDH3A1 MMD MIOS SLC14A1 OPN3 TFRC COG7 MICAL2 GDPD3 STC2 PCK1 JAG1 ASS1 FGFR3 CBS PLAGL1 ID3 ALAS2 CCR7 ERI2 CAMK2N1 SLC38A1 SUPV3L1
ABCC2 IL2RB ABCC3 UQCRC1 ENPP2 TPSAB1 LCK RTL8C KRT81 ZIC1 MOSPD1 DHRS11 AVPI1 HTATIP2 CYB5A SLC37A4 ETHE1 BCAM CALML5
